Organism: Homo sapiens
Source: Enrichr library LINCS L1000 Chem Pert
Set type: genes differentially expressed after treatment with a drug or compound
Resource: https://clue.io/

Up-regulated or higher (17):
ADAP1, ALG8, ARHGAP19, ASGR2, BRAP, CCKBR, CEP104, CUL9, FTSJ1, NFX1, NR0B1, PAGR1, PKP1, SFN, SIGLEC8, SPICE1, ZNF91

Down-regulated or lower (33):
ADAM28, ADRB2, AHCYL2, ANXA2P1, ARHGAP11A, ARHGEF18, ARSJ, ASRGL1, BBIP1, BECN1, C2CD2, C6orf62, CASP2, CD8B, CFLAR, CISD1, COPS7B, COPS8, CSTF1, CTSS, CXCR3, DUSP3, FERMT2, FOXD2, GALNT10,
GRM2, LSR, NQO2, PGRMC1, PIN1, POLE2, TEX264, TICAM1

Gene list: CPD001 MCF7 6H-methapyrilene hydrochloride-10.0
